GSE149468 Fasting-18Hrs Mm Stomach
Homo sapiens, Enrichr library Diabetes Perturbations GEO 2022

Study: GSE149468
Set type: genes differentially expressed in disease samples or models against controls
Resource: https://appyters.maayanlab.cloud/#/Gene_Expression_T2D_Signatures

Up-regulated or higher (173):
LCOR, CAPSL, CTRB1, SUOX, RGS13, TM4SF5, KCNJ5, CPA2, CD300LB, CFTR, S100G, EXO1, HMX3, FAM167A, PBK, CLCA1, KRT17, MALRD1, MELK, GNAT3, SLC4A4, PPP1R14D, FABP2, C8A, JAKMIP2,
OLFM4, PLS1, CPA1, GOLT1A, ABCA6, CHST4, SH2B2, UGT2A3, ALOX15, SPINK1, KCNK16, ALOX5, KLB, B4GALNT2, KLK1, MYCN, DUSP9, GALNT5, RAPGEF5, CCK, LEP, CREB3L4, RNF17, CLDN8, TTK,
ZXDA, SLAMF8, CELA1, CERS1, CPS1, CYBRD1, PLIN1, HNF4G, PTPRN2, RNF186, FEV, MC4R, APOC2, UPK2, RPS12, DNAAF1, POU2AF1, CLDN7, PRSS2, GKN2, MAP3K13, FOLR1, FCGBP, SKA3, MYH13,
CELA2A, GP2, UNC5CL, ARFGEF3, IL22RA1, B4GALNT3, NANP, DSC2, SPDL1, ILDR1, ALPI, LRCH4, TMEM116, NKX6-2, MAP3K15, NKX6-3, PNLIP, CLSPN, CASR, SLC30A10, TSPAN8, KIF18B, MGAM, CRACR2A, ABCG8,
KLRG1, ECT2, ZG16, GCNT4, HPDL, ADIPOQ, MIA2, AGR2, GUCY1A2, MUC4, IAPP, MYO7B, CCDC85C, WDR72, MOGAT2, LRIT3, RETN, YY2, DMP1, KCNE3, PRAP1, HSH2D, OIP5, ITLN1, F5,
TMPRSS3, MRAP, DYRK3, AQP5, SP5, DMBT1, PDX1, SALL1, CEL, KRT6A, PLA2G5, HHIPL1, ESCO2, KRT32, ONECUT3, LMX1A, ZDHHC23, FSTL4, GIP, PCDHGA6, LPAR3, VIL1, CLDN2, GLP1R, CHGB,
GAST, NAPSA, SLC6A2, TFPI2, SLC2A2, TPH1, SCO2, LYPD1, PATE4, PM20D2, CFI, INSM1, BUB1, BMP8A, GSTM3, GABRP, GPR88, CELA3B, NINJ2, A4GNT, GPA33, SLC10A5, ABO

Down-regulated or lower (183):
GADD45G THPO TMEM179 EFCC1 RGS7BP FLG2 ROBO3 LRRC23 SAMD11 LHX1 RAD9B GPR26 GDF1 SGIP1 TLX2 SOX8 CYP26B1 COL23A1 RBFOX3 CARTPT NTM ADAMTS1 TCAP GNB3 NPFF
NTRK3 CLRN1 DIRAS1 CALB2 ERMAP STRA8 VGLL2 HSD17B3 L3MBTL1 PTPN5 ARMC3 SERP2 VWA5B1 CLDN22 SHCBP1L LRRC7 PHOX2B DLX1 CACNA1F CHRNA5 VWA3A FOXP3 ASB18 DLX2 IL13RA2
AIF1L FREM1 HOXB8 DLX6 ACR RNF207 UBAP1L HIF3A RNF182 NOX1 PRPH CNGB1 ASIC2 CCDC24 PCDHAC2 CRIP3 DUSP15 CALN1 DNAH1 BCAT1 SPEM1 GPR22 POLN RHPN1 GRM7
FBXO32 EIF4EBP3 PHEX GAL CCDC40 RPGRIP1 SMIM17 TMEM255A SNAP91 POU1F1 C1QL3 OPRL1 OPN1SW CFAP53 CEP85 CSRNP3 SRPK3 NPPA ZFP69 BCO1 PITX2 ANKRD61 TCF15 ADAM33 TMPRSS11A
TMEM132D HOXD11 LHX3 LENEP FXYD2 RNF223 YPEL4 TIGIT UCP3 MMP9 SLC12A5 EID3 CTNNA2 HEMGN DMRTA2 IL11 GCM1 MUC16 CDK15 PSD2 RSPH10B AQP8 SHANK1 CDHR3 MAB21L2
ADD2 FXYD7 SPRR2B SLC45A1 WT1 HCN4 SLC13A5 CARNS1 HOXD3 PDK4 EPHA5 ANKUB1 NKX2-5 CNTN2 GRIK4 TAC1 TMEM178B BRINP3 ADAMTSL2 CCDC183 UGT1A1 ACTL9 FGF22 PCDH15 TMEM132B
CSMD1 TRHR MYT1L GSTT4 DRC5 UBE2QL1 PKDREJ PLCD4 CFAP100 HS3ST5 CCDC38 SAP25 AGER SAMD15 CNR1 KLHL35 SYT6 OMG UCN2 PDE4C HOXA3 HS3ST2 ARL4D NTNG1 TNNC2
MMEL1 PLXNB3 MCHR1 SYCP2 LRRTM4 PRRT1 SULT1E1 SCIMP
